# Genes Changed In The Heart Of Dox Treated FRDAkd Mice After 4 Wk Rescue Vs WT Mice GSE98790

Organism: Mus musculus
Source: Enrichr library HDSigDB Mouse 2021
Set type: gene signatures collected for Huntington's disease research
Resource: https://www.hdinhd.org/

Genes (50):
Sidt2 Nme5 Flt1 Ldhd Ulk2 Anapc16 Fam234a Angptl2 Akap7 Tbc1d10c Trem2 Gucd1 Cenpa Tnnt1 Srl Hcn2 Ccnd2 Rab5a Flvcr2 Cog6 Pgm5 Fam76a Dpy30 Cox6a1 Gchfr
Ghr Ubap2l Psma3 Ano10 Scube2 Nacc2 Clec4d Fxn Galnt1 Kcnip2 Acy3 Cd300ld4 Kank3 Arl6 Slc11a1 Lrp11 Aqp1 Slc40a1 Haus8 Scn4b Kmt5a Timmdc1 Pfkl Lgmn Pofut1

Study: GSE98790
